# Normal Cardiac Fibroblast Halofuginone GSE95059 1

Organism: Homo sapiens
Source: Enrichr library RNAseq Automatic GEO Signatures Human
Set type: genes differentially expressed between conditions of a GEO RNA-seq study

Up-regulated or higher (250):
AFAP1, ATF6, TRIM25, SH3RF1, ATF5, GARS1, NSMAF, SNAPC1, CDC42EP3, RNF187, NGF, TMEM178B, HSPA5, IFI16, TXNIP, SEPHS2, ANXA1, NEK7, UBR4, UAP1, ITGA2, GTF2A1, HNRNPK, TNFRSF11B, MCL1,
SBDS, SBDSP1, GDNF, RASA1, EIF1B, RALA, BEND7, UNC5B, LURAP1L, SLC1A4, NR1D2, PRKACB, MARCHF4, IFRD1, ODC1, RAP1GDS1, MTHFD2, SLC39A14, RASSF8, HERPUD1, DEK, NPC1, TARS1, CD55, MYC,
AARS1, FOSL1, GBE1, EIF2S2, XYLT1, MID1IP1, PTX3, E2F7, DDR2, TGIF1, MAP1LC3B, MICALL1, PDCD1LG2, NCKAP1, IL6, CLIP1, TGFB2, FIBIN, AKNA, SLC30A1, SLC35F6, H1-0, GTPBP2, LIF, SYT1,
AMMECR1L, SLC6A9, ACAP2, MAMDC2, GPBP1L1, SERPINE1, TCEA1, NCEH1, KLF10, CEBPG, ULBP1, TBL1X, STC2, PRKCE, TXNRD1, ERN1, SLC7A11, SPIRE1, RND3, ATP8B1, IARS1, DUSP1, PPP1R15B, TSEN15, MEX3C,
NIBAN1, NR3C1, BTG1, PPP1R10, TNFRSF10D, UGCG, SRGAP2B, FYN, STK24, HINT3, SARS1, SART3, SGTB, AMD1, HSPA13, BDNF, YBX3, ETV5, MSC, CCN1, IGFBP1, CUL1, MYEF2, RNF6, DR1,
H3-3B, HYOU1, XPOT, RNF19A, PRELID3B, ARL8A, PAPPA2, PVR, FRMD6, IL1B, ETS1, SLC7A5, TNFRSF10B, ATF3, GDF15, SHMT2, WARS1, TRAPPC6B, SLC31A1, H2AZ1, APOLD1, PMAIP1, SNHG32, RGMB, MAPK6,
CARS1, PYROXD1, EXOSC6, PHLDA1, FAM167A, KCTD9, ATP2B1, ADAMTS1, RAB32, CDK17, LRRN4CL, MYBL1, KIF5B, PPIL4, FGF2, CHIC2, SLC1A5, C1GALT1, NFIL3, NSD2, RAP1B, CMKLR2, RMND5A, HMGB2, ASNS,
KDM6B, PPP1R15A, ABCG1, XBP1, TNC, ARHGEF2, RHEB, SLFN5, NT5E, MXD1, DKK1, ESYT1, NUDT4, FST, DDX21, ZBTB38, ANGPTL4, ASB1, ADM2, RTN4, DUSP6, SLC3A2, DCBLD2, MAFF, CTNNA1,
TCF21, PDE1C, GADD45A, SLTM, SH3BGR, TRIB3, TOP1, SERPINB8, SRGAP1, KCNG1, SLC38A1, GFPT1, GRPEL2, KLF4, DDIT3, TNFSF4, GOT1, TUBE1, MAFG, VEGFA, IQGAP3, SRXN1, RCAN1, DCPH1, DLC1,
PNMA1, KDM5C, ATP2A2, SLC7A1, PSAT1, CD274, BNC1, CPEB4, ADAMTS5, HSPA9, FAM110B, EIF3J, SCN9A, PALM2AKAP2, PLIN2, ETF1, GRB10, CSGALNACT2, CNBP, SRGAP2C, TSLP, SESN2, RAPH1, EIF1, CDK13

Down-regulated or lower (250):
IRAG1, CPA4, HNRNPA1, CGNL1, INMT, LOXL4, ANK1, MYLK, NES, C1orf198, NDRG3, DDR1, PHLDB1, ITGA8, TMC3, PDZRN3, ABCA8, TMEM130, SLC2A12, PPL, ACKR3, EHD3, S1PR3, P3H3, LMOD1,
MAPRE2, SEMA5A, RDH10, SH3BP5, IL17RD, TSPAN8, NYNRIN, SFRP4, PFKM, SERPINH1, TM4SF1, BAMBI, FMO2, TNFRSF21, AL513122.2, MGP, COLEC12, EIF4B, FBXO32, TANC1, SUPT5H, DAAM2, PRDX2, SH3PXD2A, TBC1D16,
C1R, OXTR, SFRP1, FAM114A1, IL33, TCF4, DENND2B, LRRC32, POLR2A, ANXA6, TMSB4X, MGAT3, GM2A, CHPF2, TNS1, ADAMTS10, ANTXR1, ADAMTS12, RIPOR3, PRSS23, ARHGDIB, TKT, PDE1A, FAM168A, DCN,
SH3PXD2B, HSPA8, CLMP, PARP4, SH3D19, C1QTNF1, SULF2, KLHL13, CDH11, SH3RF2, PTK7, OLFML3, PCYOX1, DCBLD1, MYRF, P4HA2, LASP1, ENC1, IDH2, MAGED1, MYH10, RGS5, TUBA1A, TGM2, CXCL12,
ANO1, TMT1A, GBP1, SND1, NPR3, ZCCHC24, ACTB, GALNT1, MLC1, ERBB2, PLAGL1, CDH5, PCSK7, GBP2, IL1R1, BTN3A1, PRDX1, KANK2, PDE5A, SLC6A6, FBLN1, SLC14A1, ISLR, DEPTOR, VCP,
CALHM5, NDUFB9, PALMD, TNS3, GPRC5B, AKR1C3, CRABP2, SCARA3, SLIT3, SSH3, MASP1, ZFP36L2, CD248, ACTG1, KCTD20, SRPX, PAPSS1, MYO18A, CNN2, GSTM2, WNT2B, STAT1, LDHA, FAXDC2, STON1,
ADD1, NREP, APEX1, TRO, SLC40A1, IGF2, SNAI2, PRR5L, FUT8, QARS, RP1-152L7.5, ABCC5, DAG1, ENG, KCNK6, S100A4, PDGFRB, GBP4, HSPB7, AKR1C2, PDLIM1, CST1, GSN, PIK3IP1, PAMR1,
POSTN, SYNPO, SULT1E1, CD24, DPYSL3, ENDOD1, MFAP4, GASK1B, CNNM2, RECK, SULF1, STARD5, MYL6, PDGFRA, APOL1, NLRP1, TUBB3, A2M, MEST, MYL9, BTN3A2, ADH1B, MYO10, NOTCH3, COL3A1,
GNPTAB, FZD4, SEC31A, IGFBP5, GALNT5, PCOLCE, COL1A2, ADAMTS14, MXD4, TNS2, SYNPO2, PBXIP1, SELENBP1, NDST1, PDLIM3, BTN3A3, TAGLN, HYAL2, SHC3, ALAD, PRPS1, ADAMTS2, MAGED2, CD9, KANK1,
PLXND1, PML, GJA1, PTGS1, LRRC17, LGR5, CALD1, CEMIP, LIMK2, ACTA2, LMCD1, SCUBE3, TTC3, LUM, BMP6, FLNA, SPARC, PALLD, PLPP1, CD14, ARHGEF3, KDELR3, GTF2IP4, ELN, EMILIN1

Study: GSE95059
